Set: Selinexor _HT-29
Species: Homo sapiens
Database: Harmonizome dataset Tahoe Therapeutics Tahoe 100M Perturbation Atlas
Description: Selinexor perturbation in HT-29 cell line (Tahoe Therapeutics)
Set type: drug perturbation
Association: gene-drug perturbation associations by differential expression of gene following drug perturbation
Measurement: gene expression by RNA-seq

Increased expression (100):
PCLO, ITPKC, PLAUR, AHNAK, KRT20, XPO1, PDE4D, RPS19, EMP1, ST14, SCNN1A, PLOD2, RPLP1, RPS3, ATP1B1, B2M, PELI1, RPLP2, NCEH1, EZR, MUC13, FOS, LRRC8D, FOSB, RND3,
ETV6, RPS8, TUFT1, GCNT3, DPP4, RPL31, RPL21, SLC12A2, CCNG2, SAMD12, INTS6, MCL1, NAMPT, TNFRSF10B, RPS29, RPS11, RPL37A, ADD3, HSPA4L, LGR4, ELF3, RPS17, TM4SF4, INPP4B, ARRDC3,
KLF6, RAD51B, GPHN, ARID1B, NFKBIZ, ITGA1, RPL13A, TNFSF15, PCCA, MMP7, TXNIP, PPP1R15A, VEGFA, RPL36, RPS27A, SERPINA1, PDZRN3, HOXB3, BCAS1, RPS23, RPS13, RPS10, RPL19, PKM, RPL9,
LSR, APOL1, MACROD2, MYADM, FNDC3B, OCLN, SIPA1L2, TLE4, RPS21, VIM, FRAS1, ACTG1, GPCPD1, ATP6V1A, MT2A, ADM, TNIP1, RPL38, RPS15, FOXP1, TMEM51, AKAP12, GALK2, PHACTR2, AEBP2

Decreased expression (100):
TXNRD1 ST3GAL1 SMAD3 RAD21 SLC7A11 HSP90B1 HSPA5 GFPT1 PDIA3 EIF3H GCLC WWC1 LRRFIP1 GMDS NF1 PATJ KMT2C CD55 DNAJC3 EXT1 TJP1 ARHGAP32 IARS1 NFAT5 SLC45A4
COG5 VCL AGAP1 HM13 GARS1 ROCK2 PITPNC1 KIAA0232 ATXN1 ABCC3 PTPN12 FLNB SEC31A BAIAP2L1 ANXA2 BIRC6 LAMA4 PAN3 PABPC1 SETX TES RTN3 STK24 AKAP13 PIK3C2A
SQSTM1 RAB10 CTBP2 TMEM65 PSME4 CD2AP CANX FTH1 AGO2 BTBD9 TAX1BP1 RAB7A PARP4 GOLGA4 KDM6A ARHGEF12 PICALM SBF2 TMTC2 ANKRD12 PRRC2C AKAP9 LRBA MAP3K2 MAL2
SEPTIN9 SLC7A1 SMURF1 ZSWIM6 CTNNA1 HDLBP ARHGAP29 NT5C2 TOP1 IPO7 LOC112694756 RBM39 CLTC P4HB MYO1E TAF1D TM9SF3 BCL2L1 ZNF207 PHF20L1 RAB1A NTN4 CALU HSPD1 TMEM41B
